Gene list: AA-98-MW52_0.1uM
Species: Homo sapiens
Database: Harmonizome dataset NIBR DRUG-seq U2OS MoA Box Gene Expression Profiles
Description: Dose=0.1uM, Ibuprofen, Non-Steroidal Antiinflammatory Drugs;Cyclooxygenase-1 Inhibitors;Cyclooxygenase-3 Inhibitors;Cyclooxygenase-2 Inhibitors;NF-kappaB (NFKB) Activation Inhibitors targeting PTGS1, PTGS2 (Novartis, 3672)
Link: https://pubchem.ncbi.nlm.nih.gov/compound/3672
Set type: drug perturbation
Association: gene-drug perturbation associations by differential expression of gene following drug perturbation
Measurement: gene expression by RNA-seq

Increased expression (119):
RPL37A, RPS5, FTL, RPS15, COX8A, RPLP2, OLFML3, CALR, NDUFB10, SEC61A1, FBXW5, MLF2, EIF5AL1, PSMB6, NDUFA3, AXL, APEH, P4HB, VPS28, MAP7D1, UBC, POLR2E, NDUFA11, SSR4, FAU,
RPS14, TBCB, RABAC1, SNRPB, GSTP1, PHPT1, RPL35A, NDUFA13, CTSA, LSM7, TMEM214, TIMM17B, TMEM9, COX5B, RPL18, TIMP1, MVP, ZNRD2, HMGA1, RPL15, CAVIN1, RPS27, LGALS1, MYL12B, POLR2L,
SSNA1, DDRGK1, RAD9A, WDR46, ELOVL1, PTGES2, TNIP1, DTYMK, AGTRAP, ATOX1, A1BG, MYDGF, GSDMD, HSD17B10, GUK1, MICOS13, AP2S1, GDI1, KRT17, METRN, NDUFA9, PDGFRB, CLIC1, UQCR11, PRPF8,
TMEM109, MYL2, TAGLN2, TPM2, SLC35A4, PCSK7, PLEC, PCOLCE, HSD17B11, FAAP20, S100A6, MFAP2, EIF3G, DOK7, CYBC1, MFGE8, SNX8, MZT2B, ATP6V0B, SCAND1, EXOSC4, BLVRB, IKBKG, PEX14, C1orf198,
YDJC, RPL18A, C1QL1, COX6B1, SELENOW, HDGF, UBE2Z, SHISA5, GIT1, IMPDH2, FKBP2, SNRPD2, DENND10, BCAR1, UNC13D, PTOV1, MICALL1, CD81, PLOD1

Decreased expression (40):
- EEF1A1 (eukaryotic translation elongation factor 1 alpha 1)
- RPL3 (ribosomal protein L3)
- TMSB4X (thymosin beta 4 X-linked)
- SENP1 (SUMO specific peptidase 1)
- TARDBP (TAR DNA binding protein)
- EIF1 (eukaryotic translation initiation factor 1)
- SUMO2 (small ubiquitin like modifier 2)
- SLC66A2 (solute carrier family 66 member 2)
- MTCH1 (mitochondrial carrier 1)
- CLPTM1L (CLPTM1 like)
- TPT1 (tumor protein, translationally-controlled 1)
- RBM3 (RNA binding motif protein 3)
- ATP6V0C (ATPase H+ transporting V0 subunit c)
- NFKBIA (NFKB inhibitor alpha)
- PRAME (PRAME nuclear receptor transcriptional regulator)
- ACTG1 (actin gamma 1)
- YBX1 (Y-box binding protein 1)
- RPL4 (ribosomal protein L4)
- RPL11 (ribosomal protein L11)
- VIM (vimentin)
- MAGED1 (MAGE family member D1)
- TRIR (telomerase RNA component interacting RNase)
- MRFAP1 (Morf4 family associated protein 1)
- FHL2 (four and a half LIM domains 2)
- RPL27A (ribosomal protein L27a)
- BMP4 (bone morphogenetic protein 4)
- HRNR (hornerin)
- HNRNPAB (heterogeneous nuclear ribonucleoprotein A/B)
- PABPC4 (poly(A) binding protein cytoplasmic 4)
- HACD3 (3-hydroxyacyl-CoA dehydratase 3)
- PITPNA (phosphatidylinositol transfer protein alpha)
- NOP53 (NOP53 ribosome biogenesis factor)
- MCM3 (minichromosome maintenance complex component 3)
- KTN1 (kinectin 1)
- RPL6 (ribosomal protein L6)
- KNSTRN (kinetochore localized astrin (SPAG5) binding protein)
- TPM1 (tropomyosin 1)
- KRT10 (keratin 10)
- ACTN1 (actinin alpha 1)
- JPT2 (Jupiter microtubule associated homolog 2)
